Organism: Mus musculus
Source: Enrichr library SysMyo Muscle Gene Sets
Set type: genes differentially expressed in disease samples or models against controls
Resource: http://sys-myo.rhcloud.com/

Up-regulated or higher (139):
Ackr3, Adamtsl4, Adgrf4, AI429214, Alpl, Angptl2, Aqp1, Arl4d, Bambi, Bmp2k, Ca3, Cbr2, Ccn2, Cd24a, Cda, Cercam, Chst12, Clu, Col11a1, Col12a1, Col1a1, Col1a2, Col5a1, Creb3l1, Crlf1,
Cthrc1, Ctsh, Dcn, Dlx2, Dpysl3, Dynap, Ecm1, Edn1, Efhd1, Emb, Emilin2, Epdr1, F13a1, Fkbp10, Fmod, Fstl1, Fxyd5, Gas6, Gja1, Gjb5, Glis3, Glt8d2, Gnb4, Gprin3, Grb14,
Hacd4, Hpgd, Id1, Id4, Il1rn, Il33, Inhba, Irx3, Islr, Jak2, Kazald1, Kdelr3, Krt14, Lama4, Lamb3, Lgals2, Lgr4, Lgr6, Lrrc75b, Lum, Lurap1l, Lxn, Ly6a, Mcf2l, Mcub,
Metrnl, Mpzl1, Myo6, Nedd9, Nfkbia, Nkd2, Nsg1, Olfml3, Omd, Optn, Id3, P2ry10b, P3h2, P4ha3, Panx3, Pcolce2, Pde8a, Pdgfrl, Plaur, Plekhg4, Plpp3, Pnp, Postn, Prelp, Prg4,
Prrx2, Ptgs2, Pth1r, Pxdc1, Rab23, Rab27b, Rassf5, S1pr1, Samhd1, Sash1, Sbsn, Scara3, Sdc3, Selp, Serpinf1, Sfrp2, Slc2a13, Slc41a2, Smad6, Smad7, Smoc2, Snai2, Sp7, Sptssa, Stmn2,
Tafa5, Tgfbi, Thbs2, Timp3, Tm4sf1, Tmem45a, Tnc, Tppp3, Trabd2b, Unc5b, Vcan, Vdr, Wif1, Wnt4

Gene set: MGS1043 Murine C2C12 myotube OverExp miR378 3d diff BMP2 induction osteogenic diff v WT GSE51883
Study: GSE51883
